Perturbed factor: SOX2 (DataSet_01_96)
Species: Homo sapiens
Database: KnockTF
Method: differential expression after knockdown or knockout of a transcription factor or cofactor; direction is not given

Most changed genes, in the source's order (500):
SOX21, SOX2, CNMD, TMEM158, PRODH, SOX3, FEZ1, IFIT1, ACTG2, MIAT, AUTS2, EGR1, FZD2, NPTX1, DLK1, DRD4, PNCK, SIRT1, IFIT2, RARRES2, ACTA1, HAND1, IDO1, EDN1, QDPR,
PTAR1, DPY19L1, NTS, MYOF, SOX9, ACTC1, UPK1A, PDGFRB, ALKAL2, FRAT2, EMD, TFAM, CLC, CCND1, FOXJ1, SP8, FZD7, KCNK12, PEX19, RHOU, COXFA4L2, COL5A2, RNF145, SFRP1, NPAS1,
BAMBI, COL1A2, MYB, MYL9, SOX8, SLIT2, ISL1, GLIPR2, SLC16A9, IGDCC3, GRPR, HES3, ZNF775, CCND2, DPYSL3, MN1, MYO10, DCLK1, CXXC4, CLIP3, ANXA1, ENAH, BTG2, NT5C2, FBXO21,
SAC3D1, MTAP, SH3GL2, TOX3, ATPAF1, LDB2, CAVIN1, S100A4, CEBPZ, HES1, UNC5A, ID3, FOXO4, VIM, EFNA1, HBA2, TMEM132B, GADD45G, SPOCK1, B4GALT4, PLPP1, SHTN1, FSTL1, GUCA1A, CBR1,
RALB, PDLIM3, SLC7A14, GARIN1B, TAGLN, STXBP6, DUSP6, COL6A1, DUSP16, RPRML, SNCG, SLC16A3, ANOS1, NPW, CDKN1A, PMEL, SEMA4A, FRZB, MT1F, FBN2, CAVIN3, SELENOT, CHST13, LGR4, ATP1B2,
LRRN1, IGFBP4, PLA2G4C, SFTA1P, JUN, FLNC, USO1, SLC6A10P, PXYLP1, GJA1, RFC1, MTA3, RRAGD, MGST2, SYT6, EVI5L, JAKMIP2, NMU, ELOVL4, TSPAN18, CAMK2N1, PLEKHB1, ESPN, ISG15, POLR3G,
ATP1A2, FILIP1, RAB31, RBBP8, USP44, KIF5C, DNER, NDUFAF3, PAMR1, TAGLN2, CXCL5, LPIN1, ITM2A, DENR, EHBP1, OCRL, PBX3, ASH2L, RIPOR1, YBX2, ZFAND5, CAV1, PIM1, SFT2D1, RHOQ,
ERBB2, GPC3, RHBDF1, EPHA2, CDX4, REEP6, MAP2K1, THBS2, CADM1, ARID5B, MYC, PIPOX, TTC19, OSTF1, IGFBP2, TMEM106C, CHGA, SPARC, AEBP2, BUB1, ELOVL6, IFRD2, ADAM19, SPSB2, NIBAN1,
UTF1, TNFRSF21, ABHD12B, FBXL16, NCAPG2, LINGO2, PRKAB2, DDIT4L, FHOD3, SOCS1, OPN3, PROCR, LEFTY2, COL26A1, DUSP19, FURIN, CCDC136, ANKRD37, MRS2, SPATS2L, CCNA1, NFE2L3, HBA1, MID1, ECHDC2,
JAM2, RBM14, TAP1, SLC4A11, AASS, MRPS10, PLIN2, LMTK3, GATM, SOCS2, ZNF385A, TIMP4, MT1G, TARS1, STAMBPL1, COPS7A, ZIC2, NPTX2, TYRO3, MACROH2A2, PLAAT1, GADD45A, GRM4, SH3GL3, NACC1,
NCALD, SERBP1, PIAS1, EPHA4, F12, PLA2G10, BLCAP, PTBP3, LCP1, ANG, SQSTM1, PRPS1, VWC2, GALNT18, MCOLN2, TFAP2C, RHBDL1, GSDME, CDH4, LDHD, MICAL1, COL18A1, ZNF394, PTGFRN, PLPP3,
SEMA3E, SNCA, DCXR, MED12, SVIL, UBE2Q2, MAP3K6, NABP2, KIT, TP53I11, DCP2, UCP2, STX8, LRP8, ARID3A, BNIP3, HESX1, BGN, DLL1, L1TD1, SLC44A1, CSRP1, CCBE1, CRABP2, COL4A5,
OVOL2, CLDN11, CXCL14, RAB5C, XTBD1, SHISA2, RPA1, ENOSF1, FNDC4, LDLR, PLAC9, TNNT2, IGDCC4, GAP43, ANGEL2, FGD1, SLC30A3, HNRNPA3, THY1, WDHD1, TMEM145, MRGPRF, CNN1, SELENOM, SEMG1,
TFRC, MAL2, JADE1, CCDC110, PLCL2, AZIN1, ASF1B, KPNA4, MMP15, ATOX1, CDK6, RAB3IL1, CA14, FHL1, VPS37B, SLC29A2, JPH1, FABP7, DPPA5, ABR, PLEKHG4, LRPAP1, HDAC1, S100A16, LRATD2,
SLC2A12, CCDC34, LIMCH1, TCEA1, VAMP8, LAMC1, SEZ6, OLFML2A, PLEKHA1, USP9X, BMP4, IL20RB, STAT5B, LITAF, RRAGA, SLC1A3, RORB, RENBP, ARL16, ROBO3, RIPOR2, ZMYM1, EVA1B, SSBP2, PDLIM1,
GPR160, OXCT2, AGRN, GDE1, PACS1, CRABP1, KCNH6, CGN, PPP1R1A, ZNF549, GFPT2, UNG, LEFTY1, MYL7, UNC5B, SLC25A4, USP3, EID2B, CPZ, ITGB5, MAEA, RFX1, PNMA2, ZMAT3, ID2,
LGALS7B, CCDC112, RNF41, SPON1, C2CD2, PTPRF, SALL4, LOC100128288, SIPA1L2, CNTN1, HLA-B, PARM1, TENT5A, GABRB3, LOC285359, LOC728554, IL17RB, KRT8, MRPL19, MNAT1, MACROH2A1, THBS1, COL6A2, MT1A, ADGRA2,
VAT1L, OPA1, CEMIP2, CBLB, CRLF1, CYP2S1, KCNK17, TPM2, RBPJ, NFKBIA, LRFN2, TSHZ3, KAT7, GNPTAB, OTX2, MMP23B, IER3, INSIG1, SYT11, FABP6, HLA-H, RAB3GAP2, ALCAM, IRX2, DAG1,
IL27RA, ZNF362, SHROOM4, KMT2A, RHBDD2, RGS17, LOC613037, RAB5A, TP53I13, CDO1, MPP1, DUSP5, PWWP2B, ZNF672, SCGB3A2, ATG5, TACC1, IGSF21, UGP2, SLC6A8, PCOLCE, SLC35A5, EGR2, MT1X, LMCD1,
TP53INP1, EHBP1L1, H3-3B, JADE2, NKD2, PCNP, FKBP10, CAPN1, LRIG1, PPP1R2, BMS1P1, MIF4GD, RNF144B, COL23A1, LOC729082, WDR75, BUD23, FLJ40504, BSCL2, TIMELESS, TMEM45A, CALD1, XPO4, PDGFB, MICB
